LJP005 MCF7 3H-LDN-193189-3.33
Homo sapiens, Enrichr library LINCS L1000 Chem Pert

Set type: genes differentially expressed after treatment with a drug or compound
Resource: https://clue.io/

Up-regulated or higher (61):
CXCL9 LTBP1 CD9 EAPP CCN2 SPINT2 CDH3 VIM IGHD BGN PAN2 FST FOS AMIGO2 ANXA3 GAS6 GPC4 NTS CDKN1C H2AC6 PRKAR2B ANXA6 ADGRE5 LRRFIP1 H2BC5
IER3 TSC22D3 SFRP4 STAB1 PMAIP1 CPA3 HMGA2 HLA-DQA1 SULF1 PYCARD PECAM1 KLF6 H2BC12 LXN CCN1 TFAP2B NFKBIA GADD45B CXCR4 GATA3 H2BC12L GATA2 CEMIP2 SNX11 CSF2RB
ALOX5 RASL11B TCL1A THEMIS2 HDGFL3 CAB39 IGL PLAU ACOT7 IGHM EFNB2

Down-regulated or lower (69):
STAT3, HMOX1, GJA1, VLDLR, BEX1, SMAD3, SERPINF1, LCN2, PPL, KRT23, SLC4A4, SLC4A7, CPD, C6orf62, PRRG1, PKM, BCL6, KLK10, SLC6A8, AKAP12, LPAR6, NCK2, MRTFB, SPINK1, ATP9A,
LOX, CAMK2N1, ST18, AKAP7, SERPINA3, FEZ1, PLA2G2A, ADRB2, AKR1C3, CLEC2B, SLC26A2, NEUROD1, HSP90AB1, CFI, GLUL, CX3CR1, EPS8, ACD, FAS, ARHGEF2, CCNG1, PAM, SPP1, HSPA8, HS3ST1,
AKR1C1, PLPPR1, LOC100505650, NEK7, DLC1, CXADR, DUOX2, KHDRBS3, AGT, SERPINB2, PI3, RELN, AKR1C2, PROM1, CFB, ID4, PPP2R5E, AHR, MAPK6
